Gene list: CPC006 A375 6H-ku-0063794-10.0
Species: Homo sapiens
Database: Enrichr library LINCS L1000 Chem Pert
Set type: genes differentially expressed after treatment with a drug or compound
Resource: https://clue.io/

Up-regulated or higher (21):
- RBM6 (RNA binding motif protein 6)
- CCDC33 (coiled-coil domain containing 33)
- ZZEF1 (zinc finger ZZ-type and EF-hand domain containing 1)
- DUS1L (dihydrouridine synthase 1 like)
- HBB (hemoglobin subunit beta)
- POU5F1P4 (POU class 5 homeobox 1 pseudogene 4)
- DYRK1B (dual specificity tyrosine phosphorylation regulated kinase 1B)
- SMNDC1 (survival motor neuron domain containing 1)
- HAVCR1 (hepatitis A virus cellular receptor 1)
- SORBS3 (sorbin and SH3 domain containing 3)
- HSD17B11 (hydroxysteroid 17-beta dehydrogenase 11)
- ARHGAP33 (Rho GTPase activating protein 33)
- NR0B2 (nuclear receptor subfamily 0 group B member 2)
- CCDC40 (coiled-coil domain 40 molecular ruler complex subunit)
- CAV2 (caveolin 2)
- CHRNG (cholinergic receptor nicotinic gamma subunit)
- MPC2 (mitochondrial pyruvate carrier 2)
- SYK (spleen associated tyrosine kinase)
- POP4 (POP4 ribonuclease P/MRP subunit)
- CDKN2D (cyclin dependent kinase inhibitor 2D)
- AKT1 (AKT serine/threonine kinase 1)

Down-regulated or lower (30):
ABHD2, ADRA1A, ALDOB, AMZ2, ARF6, ARHGEF2, ASGR2, BATF, BGN, C14orf93, CAPN11, CCL18, CD163, CD320, CHEK2, COL18A1, COL4A3, COX7C, CRY2, DAG1, DNPH1, EFNB1, ELAVL4, MBNL1, NREP,
PDLIM1, PTK2, RAB11FIP2, RITA1, ZNF586
